# BRD-K66831269

Organism: Homo sapiens
Source: Harmonizome dataset LINCS L1000 CMAP Chemical Perturbation Consensus Signatures
Set type: small molecule perturbation
Association: gene-small molecule associations by differential expression of gene following small molecule perturbation
Measurement: gene expression by L1000 assay

Increased expression (211):
DBT, MTHFD2L, CRCP, CDKL3, BBS7, ECHDC1, DNASE2, COL8A1, PLAC1, LRRC1, STK38L, KLHL4, SEC13, KCTD5, MAPKAPK5-AS1, PGM5, CSDC2, PAWR, TMED7, SSR1, TAF1A, DTWD1, RPL23AP7, RPE, TACR2,
CNPY3, TSPAN2, MYL12A, SNX24, AP4E1, CITED2, SLC25A17, ATP11B, CAV2, SDHAF3, ITGB1BP1, YME1L1, ZNF614, TAF7, HIPK3, RBBP5, RNF14, FKBP1A, SLC28A2, IVNS1ABP, SMAD5, ADPRM, CD300A, RAB23, SCAI,
TLR7, OGT, CR2, CYP19A1, ADAM20, PRKAG2, UBE2E1, NUMB, MRPS10, PLA2G5, TMOD3, PHEX, BCAP29, ISG20L2, RIOK3, KCNMA1, ZNF177, SNX16, HSD3B2, POLR2F, CRYGA, ZNF345, AVPR2, SLC7A7, CSF2,
ELOVL4, MED6, CD164, ELL2, GNA14, RMND5A, YIPF5, AK2, CAV1, GATA6, KLHL12, SGSM3, PFKFB2, HDGFL3, OAT, MTERF4, FCMR, RAD21, CHM, SELENOF, CNNM1, RINT1, PKP2, TGFB2, CDH13,
AGFG2, PGGT1B, PAFAH2, CSNK1G3, LARS1, DNAJB9, XPNPEP3, SRY, CHMP5, UTP6, INTS7, RIOX2, ACTL6A, CTTN, CHAC1, DNTT, SGCB, SCFD1, INHA, RPS4X, IRF8, PSPH, RABIF, TNFRSF11A, ZNF550,
EPHA5, HAPLN1, IFRD1, BCAT1, GPC5, TMSB10, SPATA7, ADSL, CEP15, ATF4, PPP2R5B, ZBED4, NFYA, PRPF39, MYL12B, INSIG2, SLC7A5, SRP9, CD2AP, LRIF1, MT3, HAUS6, SERINC1, MACIR, ABITRAM,
ZNF665, GLS, PTPN21, EXOC5, BEST2, DNAJB4, PPP4R3A, SERPINB7, TDRD1, LNPEP, TEX2, CTH, COL4A2, SCN2A, DDOST, PCNX4, SLC39A9, CBLIF, PWAR5, ST13, DHPS, ADAM2, DHFR, ZP2, TGFBR1,
PMS2P3, CRYAA, PCBP3, RPP40, SH3BGRL, GUK1, IL1A, STRAP, KPNA4, HTR4, DLEU1, GATA4, CHORDC1, ARHGAP29, SLC39A14, TSPAN6, PSMG1, ART3, TBC1D22B, RNF19A, ZNF227, RNASE2, DENND4C, PGK1, ARL1,
HDHD5, HCFC2, CEBPB, DGKE, TAF9, SGMS1, DNAJA2, MAGEA4, KDELR2, SCG5, SH3YL1

Decreased expression (258):
CHMP6, SSH3, HTT, FBXW4, GSS, TRRAP, MBD1, UCP2, ARMH3, SEC24C, FAM174B, NUDT18, LSM5, AKT1, TBC1D16, SLC22A17, TGFB3, FES, UVRAG, EDC4, GPR153, WBP1L, ANXA11, CD226, PIK3CB,
SLC9A8, CEP131, RABEP2, GAREM1, TRIM8, PAX2, MDC1, APC2, PSTPIP1, COX15, LPGAT1, ANPEP, POU6F1, WDR13, CEP164, GNL1, ABHD2, CDS2, CLEC10A, ZCCHC24, EIF2B4, IQCE, SEMA4F, NDST2, NPAT,
PCOLCE, HCFC1, CTDSP1, USP11, TNKS, VPS41, UBXN1, PARN, ZHX2, CIRBP, ARHGEF5, C6orf47, KCND1, HNRNPD, HACL2, NLRX1, P3H1, SOBP, DDB2, ACTR1A, SLC61A1, GMEB2, ACVR1, TTLL5, PALM,
FHIP2B, CA5B, TMCC1, GOLGA3, RAB6B, GARRE1, ADCY9, HPS1, RBM10, ZNF592, PDCD11, RAB13, HNRNPUL1, KHDRBS1, PHIP, GNAZ, DCTN1, NUP93, CHD7, CHD3, PAOX, DDX54, ARFGAP2, SIK3, SMARCD1,
NDE1, MC1R, CBR3, P3H3, ADCY1, GBF1, TRPC4AP, HIF1AN, TRAFD1, ALOX15, ADIRF, DHX8, SGSM2, BCL9, GPKOW, SLC16A8, AMPH, KMT2A, ATP9A, SPON2, WNT11, STAT5A, HHAT, LSM6, CUTC,
SEMA4C, SGPL1, FRAT1, MAP4, OLFML2B, CACNA1G, PDZK1, MCM7, CTDP1, PDE4A, DNM1, INTS9, FZD10, VOPP1, ARAP1, EGFL6, TRAF3, THNSL2, MX2, CUEDC2, VASH1, AVL9, TECPR2, GOLGB1, CYP1B1,
NSD1, MRTFB, MCMBP, TBX2, C10orf95, FBLN2, MATN4, C1R, ISLR, ADRA2C, SHLD2, NECTIN2, BIN3, XRCC1, DYNLRB1, LARP4B, TRPV2, PANK2, P2RY6, RALY, CADM1, MAD1L1, PGAM1, SLC16A5, TIMP1,
C14orf93, CHAD, MYL3, NAP1L4, POFUT1, NCOA6, TOMM34, NISCH, IFT54, CLDN3, APEH, SFXN3, EVA1B, NAAA, ABCA3, CRTAC1, GPR137, PPM1H, ASB13, LYRM1, PLXNB1, CLBA1, PLEKHA5, TRIM29, VWF,
GUCY1A2, XYLT2, TMEM140, SKIC2, PIGZ, SPAG6, TIMM17B, KIF11, SCNN1A, PNMA2, DNPEP, NUDCD3, CFB, MZT2A, GAA, LGALS3BP, TLX1, SAFB, RPRD2, CCL19, FBXW4P1, UBE2Z, HTATSF1, ACP2, SLC68A1,
AFG3L2, PPRC1, FBLN1, MMS19, S1PR4, POU2F1, CTNNBL1, CNOT9, PTPN6, BCAP31, KIAA0040, TEX261, MEOX1, SALL2, TXLNA, NUP98, DCUN1D1, PLA2G2D, GPR171, POLA1, B3GALT4, GCN1, MYG1, CSTPP1, PTPN18,
NNMT, FYCO1, CH25H, TINAGL1, VPS16, ABCC4, CCDC25, RXRB
